Organism: Homo sapiens
Source: Harmonizome dataset Tahoe Therapeutics Tahoe 100M Perturbation Atlas
Set type: drug perturbation
Association: gene-drug perturbation associations by differential expression of gene following drug perturbation
Measurement: gene expression by RNA-seq

Increased expression (100):
HSP90AB1 FRMD6 EEF2 HSPA5 HSP90B1 ABL2 HNRNPA1 PABPC1 SEMA3A ZNF438 EXT1 ENO1 HMGA2 HDAC9 SGMS2 NAV3 HSPD1 RPL7 ARHGAP22 NPM1 MCL1 HSP90AA1 AGO2 ELL2 RPS12
SET LDHA FLNB ZSWIM6 ZEB1 EGR1 HNRNPA2B1 EEF1A1 ITGB1 CALR RPL30 SAMD4A LAMB3 PGK1 RPS4X HSPA8 MYH9 MCTP1 RACK1 SRRM2 RPL23 LOC112694756 CORO1C RPS8 PDIA6
FRMD4A EEF1G CANX ASAP2 PRKDC SPTAN1 YWHAZ GFPT2 RPL7A DNAJC5 RPL17-C18orf32 C2CD2 NAV2 INTS6 JMJD1C APLP2 YWHAE UAP1 RPL4 PPP1R15A RPL3 ASPH USP9X SFTPA2 EFNB2
MKI67 PHLDA1 RPLP1 RPL12 MLEC YBX1 NAP1L1 HSPA9 PSMD2 PHC2 RPS2 DYNC1H1 SERPINE1 SP100 DST STAT1 RPS3 EIF1 TPM3 TMED2 USO1 HNRNPU SLC38A2 JUN RCOR1

Decreased expression (100):
RBPJ, POTEF, GAPDH, UBR5, PTK2, CALD1, RBM25, MKLN1, MAP4K5, NF1, TPT1, SREK1, SETD5, RPS6, RTN4, DIAPH3, ARID2, PRRC2C, PTBP2, USP3, WDR43, RBM39, SCAF11, PRKRIP1, MNAT1,
SRPK2, PFN1, TAF1D, EIF5B, SBF2, RPS23, ACTG1, PNISR, ERC1, PARD3, RPS15, RPS29, WSB1, ASH1L, MON2, THOC2, TMEM87A, TRPC4AP, ADAMTS6, TRIO, SRSF11, TCF12, TCERG1, RPL21, NKTR,
BBX, LCORL, ANTXR2, CELF1, CAPZA1, CNOT2, RAB3IP, DHX15, RPLP2, MAP1LC3B, G2E3, FOXJ3, DLC1, SNX14, UBA6, ZNF292, BRD4, NSMAF, PTBP3, ANKRD17, RNF145, PPP2R2A, MT2A, ERBIN, FRS2,
BRWD1, TENT2, RPL28, BIRC6, ZFC3H1, RPS10, MARCHF7, NEMF, NCOR1, WDR45B, RPS24, OLA1, RB1CC1, UBE2D2, PALS2, CHCHD2, PTMA, NFKBIZ, UBE2E1, PIP5K1A, RPL38, ESF1, PAFAH1B1, FUBP3, NUDT3

Gene list: Erdafitinib _RKO
Erdafitinib perturbation in RKO cell line (Tahoe Therapeutics)
